Betamethasone dipropionate_SHP-77
Homo sapiens, Harmonizome dataset Tahoe Therapeutics Tahoe 100M Perturbation Atlas

Betamethasone dipropionate perturbation in SHP-77 cell line (Tahoe Therapeutics)

Set type: drug perturbation
Association: gene-drug perturbation associations by differential expression of gene following drug perturbation
Measurement: gene expression by RNA-seq

Increased expression (100):
IGFBP5, ARHGAP26, ADARB2, KCNB2, GPC5, CACNA1D, STXBP5, CHGB, NCKAP5, SCG2, DNAH5, RIMS2, ENO1, SMYD3, PEG10, RASD1, PDE4D, KIF26B, NRG1, MT2A, TANC2, HMGB3, ST18, TSHZ2, DOCK5,
GRIK1, MAP1B, TPK1, SASH1, PCSK1, SERPINA3, AP1S3, ASIC2, NTS, PTCHD4, ZBTB16, MYCBP2, STC1, NAV2, MCTP1, IGFBP2, PARP14, FNDC3A, TACC2, MYT1L, TOX, SLC38A2, NKAIN2, DIP2C, RALGAPA2,
NBEA, FGF14, SLC7A2, FARP1, CEMIP, RPH3AL, ITPR2, KCTD8, H1-0, KCNMB3, CACNA1A, LIFR, RNF144A, TRIM44, COL22A1, SOBP, ERRFI1, SMC1A, AOPEP, ZBTB7C, MX2, LOX, GBE1, PLCB1, KCND2,
NELL1, AKAP12, NAMPT, KCNJ6, ZNF804A, GRAMD4, FMN1, NANOS1, STAT1, DISC1, KIAA0825, IFI6, DGKD, PAEP, NOVA1, PDK4, NEBL, OAS3, CEP350, UGGT2, EPAS1, MCL1, NEDD4L, MAP3K5, DNER

Decreased expression (100):
- PTMA (prothymosin alpha)
- TENM1 (teneurin transmembrane protein 1)
- PABPC1 (poly(A) binding protein cytoplasmic 1)
- FTL (ferritin light chain)
- NALF1 (NALCN channel auxiliary factor 1)
- ZNF292 (zinc finger protein 292)
- GAPDH (glyceraldehyde-3-phosphate dehydrogenase)
- HSP90AA1 (heat shock protein 90 alpha family class A member 1)
- REV3L (REV3 like, DNA directed polymerase zeta catalytic subunit)
- CHD7 (chromodomain helicase DNA binding protein 7)
- TOP2A (DNA topoisomerase II alpha)
- XPO1 (exportin 1)
- RAD21 (RAD21 cohesin complex component)
- DYRK1A (dual specificity tyrosine phosphorylation regulated kinase 1A)
- TAF1D (TATA-box binding protein associated factor, RNA polymerase I subunit D)
- MED13L (mediator complex subunit 13L)
- NCAM1 (neural cell adhesion molecule 1)
- G2E3 (G2/M-phase specific E3 ubiquitin protein ligase)
- MIS18BP1 (MIS18 binding protein 1)
- DTNA (dystrobrevin alpha)
- SNAP25 (synaptosome associated protein 25)
- KMT2C (lysine methyltransferase 2C)
- ROBO1 (roundabout guidance receptor 1)
- FUS (FUS DNA/RNA binding protein)
- RPL37A (ribosomal protein L37a)
- SINHCAF (SIN3-HDAC complex associated factor)
- CTNNA1 (catenin alpha 1)
- RPS8 (ribosomal protein S8)
- TUBA1B (tubulin alpha 1b)
- PLOD2 (procollagen-lysine,2-oxoglutarate 5-dioxygenase 2)
- CKAP5 (cytoskeleton associated protein 5)
- TAX1BP1 (Tax1 binding protein 1)
- RPL5 (ribosomal protein L5)
- YWHAZ (tyrosine 3-monooxygenase/tryptophan 5-monooxygenase activation protein zeta)
- HSPA5 (heat shock protein family A (Hsp70) member 5)
- KDM3A (lysine demethylase 3A)
- DNAJC1 (DnaJ heat shock protein family (Hsp40) member C1)
- PGAP1 (post-GPI attachment to proteins inositol deacylase 1)
- TPT1 (tumor protein, translationally-controlled 1)
- RPS6KA3 (ribosomal protein S6 kinase A3)
- RPLP0 (ribosomal protein lateral stalk subunit P0)
- SREBF2 (sterol regulatory element binding transcription factor 2)
- PCBP2 (poly(rC) binding protein 2)
- RABGEF1 (RAB guanine nucleotide exchange factor 1)
- ZEB1 (zinc finger E-box binding homeobox 1)
- WAC (WW domain containing adaptor with coiled-coil)
- TPR (translocated promoter region, nuclear basket protein)
- ARID4B (AT-rich interaction domain 4B)
- NSD3 (nuclear receptor binding SET domain protein 3)
- PHIP (PHIP subunit of CUL4-Ring ligase complex)
- SMC4 (structural maintenance of chromosomes 4)
- CAMTA1 (calmodulin binding transcription activator 1)
- NIPBL (NIPBL cohesin loading factor)
- ARL6IP1 (ARL6 interacting reticulophagy regulator 1)
- OGA (O-GlcNAcase)
- HSP90AB1 (heat shock protein 90 alpha family class B member 1)
- RPS6 (ribosomal protein S6)
- AKT3 (AKT serine/threonine kinase 3)
- SF3B2 (splicing factor 3b subunit 2)
- FNDC3B (fibronectin type III domain containing 3B)
- B2M (beta-2-microglobulin)
- TRA2A (transformer 2 alpha homolog)
- NDUFAF6 (NADH:ubiquinone oxidoreductase complex assembly factor 6)
- IGF1R (insulin like growth factor 1 receptor)
- PDE8A (phosphodiesterase 8A)
- ZBTB10 (zinc finger and BTB domain containing 10)
- FOXC1 (forkhead box C1)
- CDK8 (cyclin dependent kinase 8)
- ETV1 (ETS variant transcription factor 1)
- CCNY (cyclin Y)
- MARCHF6 (membrane associated ring-CH-type finger 6)
- RACGAP1 (Rac GTPase activating protein 1)
- SLC5A3 (solute carrier family 5 member 3)
- CHCHD2 (coiled-coil-helix-coiled-coil-helix domain containing 2)
- UBB (ubiquitin B)
- TCF7L2 (transcription factor 7 like 2)
- RFWD3 (ring finger and WD repeat domain 3)
- SMOC1 (SPARC related modular calcium binding 1)
- NEMF (nuclear export mediator factor)
- SQSTM1 (sequestosome 1)
- RPL11 (ribosomal protein L11)
- GOLGA4 (golgin A4)
- MATR3 (matrin 3)
- YBX1 (Y-box binding protein 1)
- SSBP2 (single stranded DNA binding protein 2)
- CALM2 (calmodulin 2)
- RPS27A (ribosomal protein S27a)
- SLC25A36 (solute carrier family 25 member 36)
- POLR2A (RNA polymerase II subunit A)
- TKT (transketolase)
- FMNL2 (formin like 2)
- RPS29 (ribosomal protein S29)
- SRP54 (signal recognition particle 54)
- WDR45B (WD repeat domain 45B)
- EFNA5 (ephrin A5)
- LPP (LIM domain containing preferred translocation partner in lipoma)
- RHEB (Ras homolog, mTORC1 binding)
- ENAH (ENAH actin regulator)
- PTBP3 (polypyrimidine tract binding protein 3)
- GPCPD1 (glycerophosphocholine phosphodiesterase 1)
